naltrexone-2209
Homo sapiens, Harmonizome dataset CMAP Signatures of Differentially Expressed Genes for Small Molecules

Set type: small molecule perturbation
Association: gene-small molecule associations by differential expression of gene following small molecule perturbation
Measurement: gene expression by microarray

Increased expression (96):
- GCNT4 (glucosaminyl (N-acetyl) transferase 4)
- APC (APC regulator of Wnt signaling pathway)
- SPIB (Spi-B transcription factor)
- ZMYND8 (zinc finger MYND-type containing 8)
- AGAP2 (ArfGAP with GTPase domain, ankyrin repeat and PH domain 2)
- SLCO2A1 (solute carrier organic anion transporter family member 2A1)
- NPC1 (NPC intracellular cholesterol transporter 1)
- SUGP1 (SURP and G-patch domain containing 1)
- ACTL8 (actin like 8)
- COPZ2 (coat protein complex I subunit zeta 2)
- FZR1 (fizzy and cell division cycle 20 related 1)
- JAM3 (junctional adhesion molecule 3)
- ST20 (suppressor of tumorigenicity 20)
- CYP2C9 (cytochrome P450 family 2 subfamily C member 9)
- SKIL (SKI like proto-oncogene)
- CEACAM5 (CEA cell adhesion molecule 5)
- XRCC2 (X-ray repair cross complementing 2)
- CAMK2B (calcium/calmodulin dependent protein kinase II beta)
- RCHY1 (ring finger and CHY zinc finger domain containing 1)
- DOCK6 (dedicator of cytokinesis 6)
- ONECUT2 (one cut homeobox 2)
- CALCR (calcitonin receptor)
- ERCC4 (ERCC excision repair 4, endonuclease catalytic subunit)
- EPB41L4A (erythrocyte membrane protein band 4.1 like 4A)
- RB1 (RB transcriptional corepressor 1)
- AKAP11 (A-kinase anchoring protein 11)
- OGDHL (oxoglutarate dehydrogenase L)
- HOXA10 (homeobox A10)
- GNL3L (G protein nucleolar 3 like)
- PLCD1 (phospholipase C delta 1)
- SLC7A11 (solute carrier family 7 member 11)
- FXYD5 (FXYD domain containing ion transport regulator 5)
- FOXG1 (forkhead box G1)
- BTN2A1 (butyrophilin subfamily 2 member A1)
- PSG6 (pregnancy specific beta-1-glycoprotein 6)
- ASAP3 (ArfGAP with SH3 domain, ankyrin repeat and PH domain 3)
- STK24 (serine/threonine kinase 24)
- GUSBP3 (GUSB pseudogene 3)
- CASP2 (caspase 2)
- CCNK (cyclin K)
- TRMT2B (tRNA methyltransferase 2B)
- ADGRL3 (adhesion G protein-coupled receptor L3)
- OGA (O-GlcNAcase)
- ZNF652 (zinc finger protein 652)
- NUDT7 (nudix hydrolase 7)
- LAMP1 (lysosome associated membrane protein 1)
- CDC42EP3 (CDC42 effector protein 3)
- USP12 (ubiquitin specific peptidase 12)
- DPY19L1 (dpy-19 like C-mannosyltransferase 1)
- WDR55 (WD repeat domain 55)
- PRRG4 (proline rich and Gla domain 4)
- NNMT (nicotinamide N-methyltransferase)
- DGCR8 (DGCR8 microprocessor complex subunit)
- HBEGF (heparin binding EGF like growth factor)
- NOX5 (NADPH oxidase 5)
- GCNT2 (glucosaminyl (N-acetyl) transferase 2 (I blood group))
- RABGAP1L (RAB GTPase activating protein 1 like)
- OR10J1 (olfactory receptor family 10 subfamily J member 1)
- FBLN1 (fibulin 1)
- SUZ12P1 (SUZ12 pseudogene 1)
- SORT1 (sortilin 1)
- VAMP1 (vesicle associated membrane protein 1)
- F13A1 (coagulation factor XIII A chain)
- NT5M (5',3'-nucleotidase, mitochondrial)
- FAM30A (family with sequence similarity 30 member A)
- LARP7 (La ribonucleoprotein 7, transcriptional regulator)
- CFAP45 (cilia and flagella associated protein 45)
- TRANK1 (tetratricopeptide repeat and ankyrin repeat containing 1)
- ZCCHC14 (zinc finger CCHC-type containing 14)
- SLC10A1 (solute carrier family 10 member 1)
- PDCD4 (programmed cell death 4)
- DNAH17 (dynein axonemal heavy chain 17)
- GINS4 (GINS complex subunit 4)
- APBA1 (amyloid beta precursor protein binding family A member 1)
- CFLAR (CASP8 and FADD like apoptosis regulator)
- MED18 (mediator complex subunit 18)
- ALOX5AP (arachidonate 5-lipoxygenase activating protein)
- RBM48 (RNA binding motif protein 48)
- COL1A1 (collagen type I alpha 1 chain)
- CBL (Cbl proto-oncogene)
- TAPBP (TAP binding protein)
- PCNX1 (pecanex 1)
- HNRNPH1 (heterogeneous nuclear ribonucleoprotein H1)
- PKD2L2 (polycystin 2 like 2, transient receptor potential cation channel)
- HERC3 (HECT and RLD domain containing E3 ubiquitin protein ligase 3)
- RNF125 (ring finger protein 125)
- DDX28 (DEAD-box helicase 28)
- WAPL (WAPL cohesin release factor)
- KRT83 (keratin 83)
- SSR3 (signal sequence receptor subunit 3)
- MRTFA (myocardin related transcription factor A)
- SPN (sialophorin)
- BRD7P3 (bromodomain containing 7 pseudogene 3)
- DDR1-DT (DDR1 divergent transcript)
- SERHL2 (serine hydrolase like 2)
- NF2 (NF2, moesin-ezrin-radixin like (MERLIN) tumor suppressor)

Decreased expression (98):
TMUB2 CUZD1 SAYSD1 XDH SULT2B1 CASZ1 S100A4 CATSPERZ SGCG CD79B ARRB1 IQSEC2 LYRM9 WDR76 APOD GTF2A1 H4C1 TUBA3C GPX2 SNAPC2 SECTM1 ZDHHC14 TAB1 MGAT1 CORO7
PTK6 SPATA2L IDI2-AS1 ADGRE5 LIME1 TRAPPC14 AP1S1 WLS MED9 ZNF574 PLA2G3 NDE1 CDK3 DVL1 FFAR2 STAG3 FUT4 TTLL1 TMLHE GRPR EMID1 XYLT2 VAX2 SF3A2 SKI
H1-3 RAB3D DDX54 NOL10 TENT5C TH SETD1A KCNN2 TLR2 PACS1 PCOTH GADD45G ETNK2 ITGA3 SIX1 SIPA1 B3GNT3 RNF2 PRSS16 RGS19 TLN1 NT5DC3 DNAJA4 DHX8 NEUROD4
TTBK2 H3C2 DSPP DOK5 BGLAP SLC9A8 PITPNM1 CIC HOXA4 HDAC5 PLA2G4C DYRK3 PIGZ TMPRSS4 CLCN6 RAC3 SYNC ARC FAAP100 MAB21L4 ZNF506 PAIP2B USP27X
